Organism: Rattus norvegicus
Source: Enrichr library DrugMatrix
Set type: genes differentially expressed in rat or human cells and tissues after a compound
Resource: https://ntp.niehs.nih.gov/drugmatrix/

Up-regulated or higher (279):
Fosl1, Ppie, Gadd45a, Adsl, Atp6v0b, Fam89b, Tslig2, Brd2, Rps6, Tcp1, Creg1, Scnm1, Ing4, Dohh, Cfap141, Chordc1, Psmb4, Fetub, Cops4, Upf3b, Psmc2, Naxd, Actr6, Lyar, Mrpl53,
Nptxr, Enc1, Psmd4, Vps11, Zfp330, Itgb1bp1, Nit1, Perp, Ifrd1, Son, Ciao2b, Eif5, Grpel1, Tmem222, Cldnd1, Ube2j1, Cyp2c6, LOC690257, Phlda3, Cox5a, Capg, Zfp598, Tollip, Psma1, Ndufa3,
Slc4a11, Brk1, Lcn2, Psmd5, C19h19orf53, Ppp1r15a, Kctd9, Bzw1, Psmd2, Sertad2, Araf, Isca2, Pacc1, Slc3a2, Tmed9, Sod2, Rps5, Eef1b2, Rbbp6, Srxn1, Cxcl10, Cad, Pts, Rpl23, Pdrg1,
Tgoln2, Ewsr1, Nme1, Rnps1, Cdkn1a, Tfam, Timm10, Rab11fip5, H2ax, Trir, Hspb8, Eif3g, Emc6, Abcf2, Vps51, Tmem230, Map2k5, Abcf1, Eif2s2, Srsf11, Nupr1, Dnajb9, Ngdn, Mrps18b, Oser1,
Eif2s1, Odc1, Plpp6, Lig4, Mrfap1, Psmd3, Pnpla2, RGD1563521, Acy1, Pole4, Snrnp25, Wdr77, Ethe1, Uqcrh, Tob2, Rpl35a, Glod5, Tmem134, Psmd6, Ppp1r3c, Trappc5, Ppp2cb, Rab21, Cisd1, Serpina3c,
Mapk6, Clp1, Ythdf1, Rpsa, Dpm2, Clta, Canx, Ccng1, Popdc2, Cxcl11, Ttc1, Bsg, Trex1, Tmem128, Rps11, Psmc4, Kdelr2, Polr2g, Yae1, Ei24, Pecr, Irf7, Sert1, Kti12, Atg101,
Jkamp, Lsm5, Nsa2, Ccdc117, Vdac2, Utp3, Ube2b, Atf3, Mrps30, Clk4, Rpl21, Arf4, Slu7, Ypel3, Sec22b, Ldha, Prps1, Rmi1, Faap24, Dnttip2, Med21, Sertad1, Fam162a, Pnp, Slc19a2,
Psmc5, A2m, Zwint, Zfp688, Nqo1, Ddx27, Tacr1, Nifk, Gpx2, Higd2a, Rbm22, Sdcbp, Mrps7, LOC100912041, Btbd10, Chmp5, Pelo, Adprs, Zfp36, Adi1, Etf1, Rpl29, Rpl32, Ddx21, Rassf1,
LOC494529, Chchd4, Rps20, H1f0, Sec23b, Cd14, Zc3h15-ps3, Scmh1, Rnf181, Psma4, Prr14, Gfer, Rps15, Rps17, Cyp1a2, Rbm8a, Fabp1, Golga7, Fam216a, Ndufb11, Pdcd2, Fam32a, Rps8, Llph-ps1, Plpp5,
Pcna, Rraga, Med10, Txnl4b, Tor1b, Epcam, Cnot9, Arl2bp, Apcs, RBMXRT, Npc2, Hmga2, Dlat, Retsat, Fam98a, Tspan31, Terf2ip, Nop10, Pttg1ip, Fcf1, Cops9, Atosb, Pfdn2, Fmc1, Zfp219,
Clk3, Ibsp, Ppif, Tnfrsf12a, Btg2, Mrto4, Tmed2, Psma5, Pygo2, Psmb3, Imp3, Degs1, Mesd, Smad5, Pgap6, Taf13, Mterf4, Prpf39, Ddx1, Cipc, Atg12, Btg3, C17h6orf62-ps1, Cyp4f6, Rsad2,
Blzf1, Slc38a2, C3, Bud23

Down-regulated or lower (321):
C9 Plcg1 Bcap31 Eif4ebp1 Dstn Kcna2 Gstm1 Nedd4 Manba Stap2 Ephx1 Apoa1 Usp5 Tmem97 Stat3 Skic8 Lamp2 Selenbp1 Rhoc Pdlim1 Rnf128 Kat2b Acsl4 F5 Gc
Rras2 Hspa8 Ugt2b15 Hsd17b6 Hmgn3 Ugp2 Cdh1 Prdx1 Ptgr1 Psmb10 Ldhal1 G0s2 Gsta2 Babam2 Tagln2 Nsmce2 Dram2 Dnpep Lmbrd1 Pawr Galnt2 Urod Ak3 Gpnmb Hadh
Auh S100a16 Creld2 Ppfibp1 Cacul1 Tbca Hp Gpat4 Anpep Fth1 Havcr1 Sqor Tmem176a Znrf1 Tpm4 Agrn Mrpl17 Furin Ugdh Slc4a4 Ostf1 Cr1l Cdc42 Akr7a3 Hikeshi
Wbp1l Gstp1 Selenop Clu Gbe1 Cxxc5 Rad23b Tmem256 Hspe1 Stt3b Sod1 Rab11a Nf1 Cyp2c22 Ctbp1 Fads3 Wdr1 Ccn2 Fndc3b Plbd2 Serpinb9 Pdia5 Btbd2 Ppp2ca Selenow
Skap2 Flna Vps9d1 Stmp1 Orm1 Tceal8 Enpp3 Pkig Egln1 Ola1 Cfl1 Map2k1 Apoa2 Camk1 Osbpl9 Rnase4 Ebpl Fez2 Sae1 Ctsc Sdhb Nipsnap3a Eif4e2 Tpt1 Serpina10
Kmt5a Tes Npm1 Jade1 Churc1 Nrep Tubb5 Ninj1 Mrpl18 Maob Acadl Nek7 Ccl6 Myo9b Lamp1 Ilk Mbd3 Afg3l2 Comt Macroh2a1 Mtch2 C13h1orf115 Tagln Rbp1 Tubb4b
UGT1A6 Emc10 Rpl39 Nnt Swi5 Nme2 Zfand6 Mtarc2 Wfdc2 Pkp2 Atp1b1 Pyroxd2 Cdc50a Serping1 Mgst1 Rpl10 Nipsnap1 Sec11a Dars1 Pdlim5 Sorbs2 Guk1 Calm3 Pnrc1 Anxa5
Cd63 Acta1 Cpne3 Hnrnpk Rps3a Atp2b1 Vmp1 Dcakd Gypc Grn Aldh3a2 Atp6v1c1 Lurap1l Ccdc47 Tram1 Pigr Chchd3 Eci3 Mif Lhpp Atp5mc2 Palm2akap2 Anp32a Tm4sf4 Tceal9
Raly Rpl12 Slc16a3 Uap1l1 Alcam Rnf130 Tmem147 Ccdc12 Pah Psme1 Ube2e2 Arhgap8 Myadm Itih3 Cnn3 Msmo1 Cbfb Rnls Rps19 Apoc1 Usp3 Urah Plin3 Psmb9 Plpp2
Glul Uqcrc2 Gstt3 Klf6 Xpo7 Osgin1 Cstb Sorbs1 Cnp Ctsl Rheb Arap1 LOC685548 Rbbp7 Ubl3 Lsr Ube2r2 Slc22a18 Lrpprc Snx3 Slc12a7 Rhoa Cfi Vps29 Tmem43
Ssr2 Cul3 Ythdf3 St3gal6 Pfdn1 Psme4 Csrp1 Serpina3n C4bpa Pkdcc Atp5mc3 Cp Insig2 Cavin3 Nsdhl Gnpnat1 Cyb5a Snw1 Eef2 Adtrp Rexo2 Notch2 Mtx2 Abcb11 Rab17
RGD1564906 Myh9 Fads1 Alad Tjp2 Dpp4 Kpna3 Rarres2 Adm RGD1565157 Acta2 Samm50 Pdia3 Cxcl16 Sptbn1 Pon2 Dnajc15 Sox4 Nfe2l2 Hmgn1 RGD1565889 Gnb1 Mgmt Glmp Bri3
Col18a1 Gda Tgm2 Tardbp Psmb7 Dsp Stmn1 Ndufb8 Ca3 Papolb Slc40a1 LOC100125365 Iftap Gclc Nek6 LOC120101643 Mal2 Sh3bgr LOC100910973 Stbd1 Cpb2

Gene list: Cisplatin-63 uM in DMSO-Rat-Primary rat hepatocytes-1d
